Organism: Homo sapiens
Source: CM4AI KOLF21J CRISPRi Gene Perturbation Atlas, Harmonizome

Up-regulated genes (231):
ABCA10, ABCA13, ABCB11, ABHD17A, ACHE, ACOT9, ADAM23, ADAM29, ADAMTSL5, ALX1, ANKRD62, ANKS4B, APOBEC1, APOBEC3B, APOBR, AQP7, ARHGAP11B, ARL13A, ASB10, ASB4, ASCL1, AVPR1A, AWAT1, BAZ2B, BEND2,
BMX, C1orf232, C1QTNF9B, C5orf52, C6orf118, CALHM1, CCDC158, CCDC166, CCDC27, CCN5, CCR8, CD1C, CDHR5, CFAP47, CHRM4, CHST9, CLXN, CNOT9, CNR1, CPO, CPSF7, CREB3L3, CSF3R, CSNK2A3, CSTA,
CTSA, CTSS, CYP26C1, CYP2A6, DDI1, DDX53, DEFB124, DHX36, DLK1, DLL4, DMTN, DNAI7, DUOX2, EFCC1, EIF2S3B, ELOVL3, EML1, ERAP2, FAIM2, FAT2, FCN3, FGFR2, FMC1, FNDC9, FZD1,
GABRA6, GALM, GBP1, GBP6, GINS2, GLOD5, GLS, GP1BB, GPR150, GPR52, GPX5, GRAP, GRP, GRXCR1, GSC, GSTT2, GSTT4, H3-5, H4C12, H4C15, HAS1, HEATR5A, HLA-DQA1, HNF1B, HPSE2,
HRCT1, IKZF4, IL18, IL2RA, ISL2, ITGAD, KCNF1, KCNK9, KCNMB1, KIAA1755, KISS1, KLHL41, KRT23, KRT86, LAIR1, LAMB3, LCN9, LIF, LMX1B, LONRF3, LRRC4B, LRRC71, MAGEA2, MAP1B, MCCD1,
MEFV, MEIG1, MEIKIN, MORN5, MS4A13, MS4A5, MTNR1B, MUC22, MUCL1, MYEOV, NLRP4, NOG, NRAP, NXN, OR4M2, OR52H1, OR5A1, OR8D4, OR8J1, OR9H1, ORM2, PADI1, PANX3, PATE4, PCDH8,
PCDHB1, PCDHGB4, PDCD1, PDYN, PEX5, PIGH, PITX1, PKD2L1, PKD2L2, PNMA5, PNPT1, PPFIBP1, PRICKLE4, PRKD1, PTPN22, PTTG2, PUDP, RHOXF1, RNASET2, ROBO4, RRAGB, RYK, SAMD5, SASH3, SCGB3A1,
SCGN, SDR16C5, SEC14L3, SEPTIN6, SERPINB7, SERTM2, SIGLEC1, SLC26A9, SLC28A2, SLC2A5, SLC30A10, SLC32A1, SLC7A6OS, SMIM5, SMYD1, SNAPC3, SOSTDC1, SP4, SPANXC, SPATA31C2, SPMIP10, SPMIP2, SRMS, STRA8, SYNE3,
TAF4, TAF9B, TAS2R1, TBC1D28, TCP11, TEX13B, TGFBR3L, TGM4, TIFA, TIMD4, TMEM127, TMEM170B, TMEM176B, TMEM232, TMEM40, TNIP1, TOR3A, TSPAN19, TYR, UBE2Q1, UBE2T, ULBP1, UXS1, VIT, WDR43,
ZFP28, ZG16, ZNF646, ZNF648, ZNF786, ZP2

Silenced gene: C14orf132
